# LJP006 BT20 24H-alvocidib-0.12

Organism: Homo sapiens
Source: Enrichr library LINCS L1000 Chem Pert
Set type: genes differentially expressed after treatment with a drug or compound
Resource: https://clue.io/

Up-regulated or higher (106):
ACKR3, AGT, AIF1, AKAP8, ALDH5A1, ANKRD10, AP3D1, APPBP2, ARPP19, ASPN, BACE2, BHLHE40, BHMT2, C5AR1, CALD1, CCL20, CCN2, CD163, CD74, CDK5R1, CDKN1B, CERS6, CHI3L1, CLEC11A, COL6A1,
CTSB, CTSS, CTTN, CXCL8, CYP51A1, DNTTIP2, DST, ENC1, ENO2, ESR1, F3, FAM162A, FASTKD5, FHOD3, FN1, FOLR1, G0S2, GALNT6, GLUL, GSTM3, H1-2, HCLS1, HLA-DPA1, HLA-DRA, HMOX1,
IDS, IGFBP3, ITGAV, KDELR1, LAPTM5, LCP1, LDOC1, LGMN, LOC390940, LYN, MARCHF6, ME1, METRN, MINDY1, MMD, MXRA7, NME4, NRCAM, PAK6, PALLD, PAM, PHACTR1, PLOD2, PLTP, PLVAP,
POLR2L, PPBP, PRKCB, RAC2, RAP2C, RARRES2, RBP4, RNMT, RPS21, SCG5, SCGB2A1, SELENOP, SERPINF1, SLC39A6, SSR3, SULF1, THBS1, THY1, TICAM1, TIMP3, TPD52, TPM4, TPP1, TSPAN1, TSPAN13,
TTC3, TYROBP, VEGFA, WT1, XIST, YTHDF1

Down-regulated or lower (134):
- ADAM10 (ADAM metallopeptidase domain 10)
- ADGRG2 (adhesion G protein-coupled receptor G2)
- ADGRG6 (adhesion G protein-coupled receptor G6)
- AGTR1 (angiotensin II receptor type 1)
- AKR1B10 (aldo-keto reductase family 1 member B10)
- AKR1C1 (aldo-keto reductase family 1 member C1)
- AKR1C2 (aldo-keto reductase family 1 member C2)
- AMIGO2 (adhesion molecule with Ig like domain 2)
- APOBEC3B (apolipoprotein B mRNA editing enzyme catalytic subunit 3B)
- ARHGAP29 (Rho GTPase activating protein 29)
- ASPM (assembly factor for spindle microtubules)
- ASXL2 (ASXL transcriptional regulator 2)
- ATG3 (autophagy related 3)
- AURKA (aurora kinase A)
- CALML5 (calmodulin like 5)
- CBR3 (carbonyl reductase 3)
- CCNA2 (cyclin A2)
- CCNB2 (cyclin B2)
- CD200 (CD200 molecule)
- CD24 (CD24 molecule)
- CDC123 (cell division cycle 123)
- CDC20 (cell division cycle 20)
- CDC25B (cell division cycle 25B)
- CDCA3 (cell division cycle associated 3)
- CDK19 (cyclin dependent kinase 19)
- CDKN3 (cyclin dependent kinase inhibitor 3)
- CENPA (centromere protein A)
- CENPE (centromere protein E)
- CENPF (centromere protein F)
- CEP55 (centrosomal protein 55)
- CKS2 (CDC28 protein kinase regulatory subunit 2)
- CLTA (clathrin light chain A)
- CRYBG1 (crystallin beta-gamma domain containing 1)
- CSE1L (chromosome segregation 1 like)
- CSGALNACT1 (chondroitin sulfate N-acetylgalactosaminyltransferase 1)
- CTBP2 (C-terminal binding protein 2)
- DCN (decorin)
- DLGAP5 (DLG associated protein 5)
- DNAJB1 (DnaJ heat shock protein family (Hsp40) member B1)
- EGFR (epidermal growth factor receptor)
- ELF5 (E74 like ETS transcription factor 5)
- ERBB2 (erb-b2 receptor tyrosine kinase 2)
- FGFR2 (fibroblast growth factor receptor 2)
- FOXM1 (forkhead box M1)
- FZD7 (frizzled class receptor 7)
- GABRP (gamma-aminobutyric acid type A receptor subunit pi)
- GAL (galanin and GMAP prepropeptide)
- GPRC5A (G protein-coupled receptor class C group 5 member A)
- GTPBP8 (GTP binding protein 8)
- GYG1 (glycogenin 1)
- H2AX (H2A.X variant histone)
- HOXC10 (homeobox C10)
- HOXC6 (homeobox C6)
- HSD17B11 (hydroxysteroid 17-beta dehydrogenase 11)
- HSD17B2 (hydroxysteroid 17-beta dehydrogenase 2)
- HSPA1A (heat shock protein family A (Hsp70) member 1A)
- HSPA8 (heat shock protein family A (Hsp70) member 8)
- ID1 (inhibitor of DNA binding 1)
- IGF1R (insulin like growth factor 1 receptor)
- IGKC (immunoglobulin kappa constant)
- JADE2 (jade family PHD finger 2)
- JCHAIN (joining chain of multimeric IgA and IgM)
- JPT1 (Jupiter microtubule associated homolog 1)
- KAZN (kazrin, periplakin interacting protein)
- KIF20A (kinesin family member 20A)
- KLF5 (KLF transcription factor 5)
- KLHL9 (kelch like family member 9)
- KLK5 (kallikrein related peptidase 5)
- KLK6 (kallikrein related peptidase 6)
- KRT14 (keratin 14)
- KRT15 (keratin 15)
- KRT17 (keratin 17)
- KRT18 (keratin 18)
- KRT5 (keratin 5)
- LTF (lactotransferrin)
- LY6D (lymphocyte antigen 6 family member D)
- MB (myoglobin)
- MELK (maternal embryonic leucine zipper kinase)
- MICALL1 (MICAL like 1)
- MMP7 (matrix metallopeptidase 7)
- MTUS1 (microtubule associated scaffold protein 1)
- MYBL2 (MYB proto-oncogene like 2)
- MYBPC1 (myosin binding protein C1)
- NDC80 (NDC80 kinetochore complex component)
- NEK2 (NIMA related kinase 2)
- NFIB (nuclear factor I B)
- NIBAN1 (niban apoptosis regulator 1)
- NMI (N-myc and STAT interactor)
- NNMT (nicotinamide N-methyltransferase)
- PADI2 (peptidyl arginine deiminase 2)
- PCNA (proliferating cell nuclear antigen)
- PIP (prolactin induced protein)
- PKP1 (plakophilin 1)
- PLK1 (polo like kinase 1)
- PRC1 (protein regulator of cytokinesis 1)
- PROM1 (prominin 1)
- PSCA (prostate stem cell antigen)
- PSMB7 (proteasome 20S subunit beta 7)
- PSMB8 (proteasome 20S subunit beta 8)
- PSMD11 (proteasome 26S subunit, non-ATPase 11)
- PSMG1 (proteasome assembly chaperone 1)
- PTTG1 (PTTG1 regulator of sister chromatid separation, securin)
- RALB (RAS like proto-oncogene B)
- RARRES1 (retinoic acid receptor responder 1)
- S100A6 (S100 calcium binding protein A6)
- S100A7 (S100 calcium binding protein A7)
- S100A8 (S100 calcium binding protein A8)
- S100P (S100 calcium binding protein P)
- SASH1 (SAM and SH3 domain containing 1)
- SET (SET nuclear proto-oncogene)
- SFN (stratifin)
- SFRP1 (secreted frizzled related protein 1)
- SLC35A5 (solute carrier family 35 member A5)
- SLC38A2 (solute carrier family 38 member 2)
- SLPI (secretory leukocyte peptidase inhibitor)
- SMC4 (structural maintenance of chromosomes 4)
- SPINK5 (serine peptidase inhibitor Kazal type 5)
- SQSTM1 (sequestosome 1)
- SYNM (synemin)
- TFAP2C (transcription factor AP-2 gamma)
- TFPI (tissue factor pathway inhibitor)
- TLE4 (TLE family member 4, transcriptional corepressor)
- TOP2A (DNA topoisomerase II alpha)
- TOX3 (TOX high mobility group box family member 3)
- TP53 (tumor protein p53)
- TPM1 (tropomyosin 1)
- TRIM29 (tripartite motif containing 29)
- TSPYL5 (TSPY like 5)
- TTK (TTK protein kinase)
- TUBA1A (tubulin alpha 1a)
- TUBB3 (tubulin beta 3 class III)
- TUBB4B (tubulin beta 4B class IVb)
- UBE2S (ubiquitin conjugating enzyme E2 S)
- YBX3 (Y-box binding protein 3)
